Gene list: CPC006 CORL23 6H-BRD-K56411643-10.0
Species: Homo sapiens
Database: Enrichr library LINCS L1000 Chem Pert
Set type: genes differentially expressed after treatment with a drug or compound
Resource: https://clue.io/

Up-regulated or higher (100):
- RREB1 (ras responsive element binding protein 1)
- PODNL1 (podocan like 1)
- GLP2R (glucagon like peptide 2 receptor)
- CIB2 (calcium and integrin binding family member 2)
- PKLR (pyruvate kinase L/R)
- LAP3 (leucine aminopeptidase 3)
- BMAL1 (basic helix-loop-helix ARNT like 1)
- IL27RA (interleukin 27 receptor subunit alpha)
- KLHL21 (kelch like family member 21)
- HNRNPM (heterogeneous nuclear ribonucleoprotein M)
- KAT6A (lysine acetyltransferase 6A)
- PCDH1 (protocadherin 1)
- EN1 (engrailed homeobox 1)
- FNBP1 (formin binding protein 1)
- HSPH1 (heat shock protein family H (Hsp110) member 1)
- ZWINT (ZW10 interacting kinetochore protein)
- APEH (acylaminoacyl-peptide hydrolase)
- HOMER2 (homer scaffold protein 2)
- POU5F1P4 (POU class 5 homeobox 1 pseudogene 4)
- PHGDH (phosphoglycerate dehydrogenase)
- CD44 (CD44 molecule (IN blood group))
- CCDC59 (coiled-coil domain containing 59)
- UBQLN2 (ubiquilin 2)
- RPA1 (replication protein A1)
- APOOL (apolipoprotein O like)
- UTP25 (UTP25 small subunit processome component)
- DR1 (down-regulator of transcription 1)
- SOX11 (SRY-box transcription factor 11)
- UBE2C (ubiquitin conjugating enzyme E2 C)
- NRP2 (neuropilin 2)
- AKAP8L (A-kinase anchoring protein 8 like)
- FAIM (Fas apoptotic inhibitory molecule)
- ZNF586 (zinc finger protein 586)
- HNRNPDL (heterogeneous nuclear ribonucleoprotein D like)
- CA3 (carbonic anhydrase 3)
- AGFG2 (ArfGAP with FG repeats 2)
- ARHGAP28 (Rho GTPase activating protein 28)
- FOXC2 (forkhead box C2)
- C21orf91 (chromosome 21 open reading frame 91)
- BSPRY (B-box and SPRY domain containing)
- AK2 (adenylate kinase 2)
- ARHGAP33 (Rho GTPase activating protein 33)
- JPT2 (Jupiter microtubule associated homolog 2)
- ERG (ETS transcription factor ERG)
- HLTF (helicase like transcription factor)
- GYS1 (glycogen synthase 1)
- NR2F6 (nuclear receptor subfamily 2 group F member 6)
- ARHGAP35 (Rho GTPase activating protein 35)
- GABRB3 (gamma-aminobutyric acid type A receptor subunit beta3)
- GOLGB1 (golgin B1)
- PRCP (prolylcarboxypeptidase)
- AURKA (aurora kinase A)
- DUSP5 (dual specificity phosphatase 5)
- ADRA1A (adrenoceptor alpha 1A)
- ZC3H7B (zinc finger CCCH-type containing 7B)
- CCL25 (C-C motif chemokine ligand 25)
- SYNGR3 (synaptogyrin 3)
- LMX1B (LIM homeobox transcription factor 1 beta)
- DICER1 (dicer 1, ribonuclease III)
- AP2S1 (adaptor related protein complex 2 subunit sigma 1)
- MCM3 (minichromosome maintenance complex component 3)
- AASS (aminoadipate-semialdehyde synthase)
- C11orf71 (chromosome 11 open reading frame 71)
- EDA (ectodysplasin A)
- COPZ2 (coat protein complex I subunit zeta 2)
- MELK (maternal embryonic leucine zipper kinase)
- GPR22 (G protein-coupled receptor 22)
- HADHA (hydroxyacyl-CoA dehydrogenase trifunctional multienzyme complex subunit alpha)
- COL4A3 (collagen type IV alpha 3 chain)
- SIRT3 (sirtuin 3)
- CHD8 (chromodomain helicase DNA binding protein 8)
- CETN1 (centrin 1)
- UTP14A (UTP14A small subunit processome component)
- HNF4G (hepatocyte nuclear factor 4 gamma)
- NPTN (neuroplastin)
- IGHM (immunoglobulin heavy constant mu)
- NPTX1 (neuronal pentraxin 1)
- PLXNA1 (plexin A1)
- EDA2R (ectodysplasin A2 receptor)
- GRM1 (glutamate metabotropic receptor 1)
- ZBTB3 (zinc finger and BTB domain containing 3)
- HSP90B1 (heat shock protein 90 beta family member 1)
- GLO1 (glyoxalase I)
- DTL (denticleless E3 ubiquitin protein ligase adapter)
- NPEPL1 (aminopeptidase like 1)
- HEMK1 (HemK methyltransferase 1, mitochondrial release factors N(5)-glutamine)
- POLG2 (DNA polymerase gamma 2, accessory subunit)
- DRD1 (dopamine receptor D1)
- HERC6 (HECT and RLD domain containing E3 ubiquitin protein ligase family member 6)
- ADH5 (alcohol dehydrogenase 5 (class III), chi polypeptide)
- ITGB3 (integrin subunit beta 3)
- PTK2B (protein tyrosine kinase 2 beta)
- APOE (apolipoprotein E)
- DSG2 (desmoglein 2)
- PCDH7 (protocadherin 7)
- EPOR (erythropoietin receptor)
- DGCR11 (DiGeorge syndrome critical region gene 11)
- EIF3A (eukaryotic translation initiation factor 3 subunit A)
- ABCD3 (ATP binding cassette subfamily D member 3)
- NSUN6 (NOP2/Sun RNA methyltransferase 6)

Down-regulated or lower (47):
- ADRB3 (adrenoceptor beta 3)
- ALOX5AP (arachidonate 5-lipoxygenase activating protein)
- ARID5B (AT-rich interaction domain 5B)
- ATP6V0E1 (ATPase H+ transporting V0 subunit e1)
- ATP6V1D (ATPase H+ transporting V1 subunit D)
- AUP1 (AUP1 lipid droplet regulating VLDL assembly factor)
- B3GAT3 (beta-1,3-glucuronyltransferase 3)
- BBS10 (Bardet-Biedl syndrome 10)
- BEX4 (brain expressed X-linked 4)
- CACNA1A (calcium voltage-gated channel subunit alpha1 A)
- CAPN9 (calpain 9)
- COPB2 (coat protein complex I subunit beta 2)
- CRIPT (CXXC repeat containing interactor of PDZ3 domain)
- DHDDS (dehydrodolichyl diphosphate synthase subunit)
- DYNLL1 (dynein light chain LC8-type 1)
- EAF2 (ELL associated factor 2)
- EGFR (epidermal growth factor receptor)
- EIF1 (eukaryotic translation initiation factor 1)
- FAM162A (family with sequence similarity 162 member A)
- FDFT1 (farnesyl-diphosphate farnesyltransferase 1)
- FGA (fibrinogen alpha chain)
- FGF2 (fibroblast growth factor 2)
- FGFR4 (fibroblast growth factor receptor 4)
- FIRRM (FIGNL1 interacting regulator of recombination and mitosis)
- FKBP4 (FKBP prolyl isomerase 4)
- GGA1 (golgi associated, gamma adaptin ear containing, ARF binding protein 1)
- GNPAT (glyceronephosphate O-acyltransferase)
- GP2 (glycoprotein 2)
- HNRNPL (heterogeneous nuclear ribonucleoprotein L)
- IL6 (interleukin 6)
- KAT8 (lysine acetyltransferase 8)
- KAZALD1 (Kazal type serine peptidase inhibitor domain 1)
- KAZN (kazrin, periplakin interacting protein)
- KIF14 (kinesin family member 14)
- MTCL1 (microtubule crosslinking factor 1)
- PPP2R5D (protein phosphatase 2 regulatory subunit B'delta)
- RAC2 (Rac family small GTPase 2)
- RFC5 (replication factor C subunit 5)
- SLC35A1 (solute carrier family 35 member A1)
- STAT5B (signal transducer and activator of transcription 5B)
- TANC2 (tetratricopeptide repeat, ankyrin repeat and coiled-coil containing 2)
- TOR1A (torsin family 1 member A)
- TRAPPC14 (trafficking protein particle complex subunit 14)
- ZSCAN12 (zinc finger and SCAN domain containing 12)
- ZSCAN16 (zinc finger and SCAN domain containing 16)
- ZYX (zyxin)
- ZZEF1 (zinc finger ZZ-type and EF-hand domain containing 1)
